# CPC011 PC3 6H-sulfasalazine-10.0

Organism: Homo sapiens
Source: Enrichr library LINCS L1000 Chem Pert
Set type: genes differentially expressed after treatment with a drug or compound
Resource: https://clue.io/

Up-regulated or higher (45):
- ADRB3 (adrenoceptor beta 3)
- LMF2 (lipase maturation factor 2)
- HLA-DRA (major histocompatibility complex, class II, DR alpha)
- PMS2P3 (PMS1 homolog 2, mismatch repair system component pseudogene 3)
- ZNF862 (zinc finger protein 862)
- IDH2 (isocitrate dehydrogenase (NADP(+)) 2)
- ATN1 (atrophin 1)
- ST8SIA3 (ST8 alpha-N-acetyl-neuraminide alpha-2,8-sialyltransferase 3)
- ZRSR2 (zinc finger CCCH-type, RNA binding motif and serine/arginine rich 2)
- ZNHIT6 (zinc finger HIT-type containing 6)
- LARP1 (La ribonucleoprotein 1, translational regulator)
- NR0B2 (nuclear receptor subfamily 0 group B member 2)
- APMAP (adipocyte plasma membrane associated protein)
- GYG2 (glycogenin 2)
- ZNF839 (zinc finger protein 839)
- AKR1C1 (aldo-keto reductase family 1 member C1)
- VIPAS39 (VPS33B interacting protein, apical-basolateral polarity regulator, spe-39 homolog)
- ZNHIT1 (zinc finger HIT-type containing 1)
- ZNF787 (zinc finger protein 787)
- ZNRF4 (zinc and ring finger 4)
- ZP2 (zona pellucida glycoprotein 2)
- ZNF91 (zinc finger protein 91)
- ZNHIT3 (zinc finger HIT-type containing 3)
- ZNHIT2 (zinc finger HIT-type containing 2)
- MFNG (MFNG O-fucosylpeptide 3-beta-N-acetylglucosaminyltransferase)
- B9D2 (B9 domain containing 2)
- GART (phosphoribosylglycinamide formyltransferase, phosphoribosylglycinamide synthetase, phosphoribosylaminoimidazole synthetase)
- ZSCAN16 (zinc finger and SCAN domain containing 16)
- OR10J1 (olfactory receptor family 10 subfamily J member 1)
- POLR1HASP (POLR1H antisense, pseudogene)
- CD55 (CD55 molecule (Cromer blood group))
- CLCNKB (chloride voltage-gated channel Kb)
- ZYX (zyxin)
- BCKDK (branched chain keto acid dehydrogenase kinase)
- MLNR (motilin receptor)
- NR0B1 (nuclear receptor subfamily 0 group B member 1)
- ZNF783 (zinc finger protein 783)
- ZPBP (zona pellucida binding protein)
- ZSCAN12 (zinc finger and SCAN domain containing 12)
- EGOT (eosinophil granule ontogeny transcript)
- CASP10 (caspase 10)
- APOOL (apolipoprotein O like)
- BABAM2 (BRISC and BRCA1 A complex member 2)
- ZNF79 (zinc finger protein 79)
- ZNF84 (zinc finger protein 84)

Down-regulated or lower (29):
ABCC5, AQP7, ARMC6, BIRC3, CA5BP1, CAPRIN1, CD320, CDC42EP4, CDK1, CDKN2A, CDX4, COL4A3, COMMD8, CRK, ESRRA, FOXC2, HIF1AN, IARS2, IGHM, KLHL21, LINC00574, MAN2B1, MVB12B, NOP14-AS1, PPP1CA,
SPDL1, STK38, WASHC3, XPNPEP1
